Mitoxantrone (dihydrochloride)_SHP-77
Homo sapiens, Harmonizome dataset Tahoe Therapeutics Tahoe 100M Perturbation Atlas

Mitoxantrone (dihydrochloride) perturbation in SHP-77 cell line (Tahoe Therapeutics)

Set type: drug perturbation
Association: gene-drug perturbation associations by differential expression of gene following drug perturbation
Measurement: gene expression by RNA-seq

Increased expression (100):
GRIK1, CNKSR3, FNDC3A, SNAP25, RIMS2, NCKAP5, TENM1, PDE4B, MYCBP2, FGF14, TOX, GMDS, KCND2, PDE10A, PELI2, NBEA, ARHGAP26, INHBA, PITPNM2, ROBO1, SMYD3, SLC7A2, PDE4D, ARB2A, NR3C1,
RIT2, STXBP5, PEG10, FHIT, LCOR, PCSK1, HSP90AA1, SMOC1, SASH1, TCF12, FAT1, PPARGC1A, GPC5, LSAMP, KCNJ6, JAZF1, ATF6, CREB5, NPAS3, ZNF804A, HUWE1, ST18, SYT1, UGGT2, PARM1,
ANKRD17, ASIC2, CHST11, AOPEP, KIF26B, PLCB1, KCNB2, FOS, NAV2, FARS2, NKAIN2, CADM1, TTC28, EPHA4, SYT4, PBX3, GDAP1, VPS13B, SIK2, WWOX, MACF1, STAU2, PEX5L, AUTS2, RNF19A,
SPOCK1, SYNE2, CPE, SLCO3A1, ASPH, VCL, PRG2, GAREM1, CLIC4, TXNRD1, HSPH1, ARHGAP24, PALLD, RNF213, TCF7L2, SLC38A2, SERGEF, PARP14, LPP, GPHN, MCL1, KCNH7, HNRNPC, NOVA1, GLCCI1

Decreased expression (100):
- NDRG1 (N-myc downstream regulated 1)
- IGFBP2 (insulin like growth factor binding protein 2)
- RPL26 (ribosomal protein L26)
- RPS3 (ribosomal protein S3)
- DTNA (dystrobrevin alpha)
- WSB1 (WD repeat and SOCS box containing 1)
- RPS21 (ribosomal protein S21)
- MAP1B (microtubule associated protein 1B)
- RPS6 (ribosomal protein S6)
- STC1 (stanniocalcin 1)
- RPS2 (ribosomal protein S2)
- IGFBP5 (insulin like growth factor binding protein 5)
- ZNF292 (zinc finger protein 292)
- LOC112694756 (uncharaterized LOC112694756)
- PTMA (prothymosin alpha)
- KTN1 (kinectin 1)
- HNRNPU (heterogeneous nuclear ribonucleoprotein U)
- VEGFA (vascular endothelial growth factor A)
- WDR45B (WD repeat domain 45B)
- ZNF395 (zinc finger protein 395)
- RPL37 (ribosomal protein L37)
- PPP2R2A (protein phosphatase 2 regulatory subunit Balpha)
- RPL38 (ribosomal protein L38)
- RPL17-C18orf32 (RPL17-C18orf32 readthrough)
- SGIP1 (SH3GL interacting endocytic adaptor 1)
- GAPDH (glyceraldehyde-3-phosphate dehydrogenase)
- GNAS (GNAS complex locus)
- CAMTA1 (calmodulin binding transcription activator 1)
- RPS12 (ribosomal protein S12)
- SMARCC1 (SWI/SNF related BAF chromatin remodeling complex subunit C1)
- VGF (VGF nerve growth factor inducible)
- KPNB1 (karyopherin subunit beta 1)
- PCBP3 (poly(rC) binding protein 3)
- KDM3A (lysine demethylase 3A)
- ISG15 (ISG15 ubiquitin like modifier)
- RPLP1 (ribosomal protein lateral stalk subunit P1)
- EYA2 (EYA transcriptional coactivator and phosphatase 2)
- TSHZ2 (teashirt zinc finger homeobox 2)
- SET (SET nuclear proto-oncogene)
- ACTG1 (actin gamma 1)
- CCDC88A (coiled-coil and HOOK domain protein 88A)
- RPL12 (ribosomal protein L12)
- CTNNA1 (catenin alpha 1)
- UQCRB (ubiquinol-cytochrome c reductase binding protein)
- RPS27A (ribosomal protein S27a)
- XPO1 (exportin 1)
- MIS18BP1 (MIS18 binding protein 1)
- PLOD2 (procollagen-lysine,2-oxoglutarate 5-dioxygenase 2)
- AHR (aryl hydrocarbon receptor)
- HSP90B1 (heat shock protein 90 beta family member 1)
- TMSB4X (thymosin beta 4 X-linked)
- S100A9 (S100 calcium binding protein A9)
- RPS16 (ribosomal protein S16)
- FAM13A (family with sequence similarity 13 member A)
- COX4I1 (cytochrome c oxidase subunit 4I1)
- ATP5F1E (ATP synthase F1 subunit epsilon)
- ONECUT2 (one cut homeobox 2)
- RPL36A (ribosomal protein L36a)
- DGKD (diacylglycerol kinase delta)
- TFF3 (trefoil factor 3)
- RPL37A (ribosomal protein L37a)
- GRB10 (growth factor receptor bound protein 10)
- RORA (RAR related orphan receptor A)
- CHD1L (chromodomain helicase DNA binding protein 1 like)
- RPL11 (ribosomal protein L11)
- TMSB10 (thymosin beta 10)
- OXR1 (oxidation resistance 1)
- RPS17 (ribosomal protein S17)
- RPS8 (ribosomal protein S8)
- NUF2 (NUF2 component of NDC80 kinetochore complex)
- RPH3AL (rabphilin 3A like (without C2 domains))
- BNIP3L (BCL2 interacting protein 3 like)
- RACK1 (receptor for activated C kinase 1)
- NOP58 (NOP58 ribonucleoprotein)
- SOX4 (SRY-box transcription factor 4)
- AKAP10 (A-kinase anchoring protein 10)
- PAEP (progestagen associated endometrial protein)
- H1-4 (H1.4 linker histone, cluster member)
- MATR3 (matrin 3)
- PABPN1 (poly(A) binding protein nuclear 1)
- BMERB1 (bMERB domain containing 1)
- PNISR (PNN interacting serine and arginine rich protein)
- PGK1 (phosphoglycerate kinase 1)
- IFI6 (interferon alpha inducible protein 6)
- SREBF2 (sterol regulatory element binding transcription factor 2)
- RPL31 (ribosomal protein L31)
- TPT1 (tumor protein, translationally-controlled 1)
- ANKRD12 (ankyrin repeat domain 12)
- EIF1 (eukaryotic translation initiation factor 1)
- TPD52 (tumor protein D52)
- MYH10 (myosin heavy chain 10)
- RPL32 (ribosomal protein L32)
- ERBIN (erbb2 interacting protein)
- LUC7L3 (LUC7 like 3 pre-mRNA splicing factor)
- AVL9 (AVL9 cell migration associated)
- PPP2R5C (protein phosphatase 2 regulatory subunit B'gamma)
- SEC61G (SEC61 translocon subunit gamma)
- ARGLU1 (arginine and glutamate rich 1)
- CAMK1D (calcium/calmodulin dependent protein kinase ID)
- NPM1 (nucleophosmin 1)
